CPC004 HCC515 24H-piroxicam-10.0
Homo sapiens, Enrichr library LINCS L1000 Chem Pert

Set type: genes differentially expressed after treatment with a drug or compound
Resource: https://clue.io/

Up-regulated or higher (96):
NEU2, BBS4, ALDH9A1, TNFAIP8, CPD, HUS1, NPHS1, TXNRD1, NSDHL, WSB2, ABCB6, DVL1, SOS2, PPP1R14B, PLCE1, GCLC, JPT2, C2CD5, ABHD6, MAPK1IP1L, ERAP1, NCR1, PKLR, RNPS1, PRNP,
CCKAR, NCKAP1, GNAI1, PNP, TGFBR2, HNRNPH2, FAM182B, KRT31, FBLN2, NABP1, TANK, KLHL9, INTS9, ACTL7A, ZKSCAN5, DSN1, DDX4, ABCA4, DLD, ORC1, TAPBPL, GNRHR, ALDOA, ZWILCH, MYCBP2,
YME1L1, IQSEC3, IL6ST, BAG3, CRBN, NPAS2, KDM3A, DBI, BFSP1, PCBD1, TBC1D1, TAF1A, DUSP11, ITGA4, GGCX, SYTL2, NRIP3, SOX11, NFYA, TCTN1, WNT7A, ZWINT, OGT, LEPR, PGAM1,
NPRL3, SNX11, ASB8, APMAP, CLEC1B, DYSF, NPR2, LONP2, TAF6, DMWD, POLR2I, EDA2R, LGALS8, ATP6V0A1, IPO7, ARSD, CEP76, CPSF4, HUNK, PEBP1, WASHC3

Down-regulated or lower (46):
ABCC6 ACTB AP3S2 ARL2BP AVEN BABAM2 BAIAP2 BCAN CACNB1 CALM1 CAPRIN2 CASP10 CBLB CCL18 CD33 CIB2 CLDN7 CPNE6 DNAAF2 DPY19L2P2 DPYD EHD1 FBXL5 GATA3 GNA15
GOLGB1 HOXA10 HSD17B12 INVS NFX1 RASGRF1 RETREG2 RTN2 TMEM267 ZNF783 ZNF79 ZNF821 ZNF83 ZNF862 ZNF91 ZNHIT2 ZNHIT6 ZSCAN12 ZSCAN16 ZYX ZZEF1
